Organism: Homo sapiens
Source: Enrichr library LINCS L1000 Chem Pert
Set type: genes differentially expressed after treatment with a drug or compound
Resource: https://clue.io/

Up-regulated or higher (205):
A2M, ABCA1, ACKR3, ADA2, ADAMDEC1, ADD3, ADH1B, ADIRF, ALDH5A1, ANGPTL2, ANO1, APOE, AQP1, ARHGAP25, ARHGAP32, ASPN, ATF3, BIK, BLNK, BTG2, C1QA, C1QB, CA2, CADM1, CCL8,
CCRL2, CD74, CD84, CDH11, CEP70, CFD, CFI, CHI3L1, CHST1, CLEC2B, COL10A1, COL11A1, COL18A1, COL1A2, COL21A1, COL3A1, COL5A2, COL6A1, COL6A2, COL6A3, COLEC12, COXFA4L2, CP, CPE, CPM,
CSTA, CTSK, CTSS, CXADR, CXCL10, CXCR4, CYP26A1, CYP2J2, DENND1B, DHRS3, DKK3, DPT, DYNC1I1, EFHC2, EGFL6, EGR1, EIF5A, EMP1, ENPP2, EPHX1, ERBB4, EXPH5, F3, FBLN1, FEZ1,
FGFR3, FLT1, FMO2, FOXF2, FRY, FRZB, FST, FXYD3, GFOD1, GLUL, GPC4, GPM6A, GPM6B, GPNMB, GPR37, GUSBP3, H1-2, H2BC21, H2BC5, HES1, HEY1, HLA-DQA1, HMGA1, HSD11B1, HTRA1,
IDS, IFITM1, IFITM2, IL13RA2, IL1A, IL7R, IRF6, ISYNA1, ITFG1, ITGA4, ITM2A, JAG1, KCNJ2, LAMA4, LAMP2, LAMP3, LRRC17, LTBP1, MAGI2, MDFIC, MEIS2, MMP9, MN1, MSR1, MXRA5,
NEBL, NELL2, NMU, NQO1, NR4A2, OGFOD3, PCLO, PCOLCE, PCOLCE2, PDGFD, PDGFRA, PDZD2, PEG3, PLEKHB1, PLPPR4, PLTP, PLVAP, PPT1, PRAME, PRKAR2B, PRSS16, PTGS1, PTN, PTPRC, RARRES2,
RGCC, RGS1, RGS16, RGS5, RNASE1, RNASET2, RNF128, S100A8, SCG5, SCGB2A1, SELENOP, SERPINA1, SERPINA5, SERPINF1, SERPING1, SFRP4, SIDT1, SLC6A8, SNX10, SPARCL1, SPDEF, SPON1, SPON2, SPRY1, SSPN,
ST18, STC1, SULF1, SUSD4, SYBU, TCTN1, TENT5A, TF, TGFB1, TIMP3, TMEM158, TMEM231, TMEM35A, TMEM45A, TMT1A, TOX, TPP1, TPSAB1, TPSB2, TREM2, TRIM2, TWIST1, TYROBP, VTCN1, VWA5A,
WFDC1, WFDC2, WIF1, ZNF264, ZNF331

Down-regulated or lower (83):
- POLE2 (DNA polymerase epsilon 2, accessory subunit)
- CRYAB (crystallin alpha B)
- PSMG1 (proteasome assembly chaperone 1)
- HNRNPA1 (heterogeneous nuclear ribonucleoprotein A1)
- ZDHHC6 (zDHHC palmitoyltransferase 6)
- GLOD4 (glyoxalase domain containing 4)
- MARCKS (myristoylated alanine rich protein kinase C substrate)
- GRSF1 (G-rich RNA sequence binding factor 1)
- CKS2 (CDC28 protein kinase regulatory subunit 2)
- CYP1B1 (cytochrome P450 family 1 subfamily B member 1)
- CDH2 (cadherin 2)
- KLK6 (kallikrein related peptidase 6)
- HNRNPDL (heterogeneous nuclear ribonucleoprotein D like)
- WDR6 (WD repeat domain 6)
- MYBPC1 (myosin binding protein C1)
- DNAJC9 (DnaJ heat shock protein family (Hsp40) member C9)
- SRSF3 (serine and arginine rich splicing factor 3)
- PCNA (proliferating cell nuclear antigen)
- PLK1 (polo like kinase 1)
- HOXC6 (homeobox C6)
- RAB14 (RAB14, member RAS oncogene family)
- CDC20 (cell division cycle 20)
- TXLNA (taxilin alpha)
- CDC25B (cell division cycle 25B)
- FBL (fibrillarin rRNA 2'-O-methyltransferase)
- TUBB3 (tubulin beta 3 class III)
- PDLIM5 (PDZ and LIM domain 5)
- TSPYL5 (TSPY like 5)
- ABL1 (ABL proto-oncogene 1, non-receptor tyrosine kinase)
- EIF4E (eukaryotic translation initiation factor 4E)
- UTP3 (UTP3 small subunit processome component)
- MELK (maternal embryonic leucine zipper kinase)
- USP1 (ubiquitin specific peptidase 1)
- KRT7 (keratin 7)
- CSE1L (chromosome segregation 1 like)
- DNAJB1 (DnaJ heat shock protein family (Hsp40) member B1)
- SFRP1 (secreted frizzled related protein 1)
- CENPA (centromere protein A)
- ATP1B1 (ATPase Na+/K+ transporting subunit beta 1)
- CCNA2 (cyclin A2)
- YWHAE (tyrosine 3-monooxygenase/tryptophan 5-monooxygenase activation protein epsilon)
- AKR1B10 (aldo-keto reductase family 1 member B10)
- ACSL1 (acyl-CoA synthetase long chain family member 1)
- CLTA (clathrin light chain A)
- TIMM9 (translocase of inner mitochondrial membrane 9)
- TUBB4B (tubulin beta 4B class IVb)
- TBC1D4 (TBC1 domain family member 4)
- RPL36AL (ribosomal protein L36a like)
- UBE2S (ubiquitin conjugating enzyme E2 S)
- TNS1 (tensin 1)
- BASP1 (brain abundant membrane attached signal protein 1)
- IGFBP4 (insulin like growth factor binding protein 4)
- NNMT (nicotinamide N-methyltransferase)
- ADGRG2 (adhesion G protein-coupled receptor G2)
- LXN (latexin)
- EIF5A (eukaryotic translation initiation factor 5A)
- EZH2 (enhancer of zeste 2 polycomb repressive complex 2 subunit)
- HSPA8 (heat shock protein family A (Hsp70) member 8)
- UBE2C (ubiquitin conjugating enzyme E2 C)
- MRPS2 (mitochondrial ribosomal protein S2)
- ARPC5L (actin related protein 2/3 complex subunit 5 like)
- HSPH1 (heat shock protein family H (Hsp110) member 1)
- SPTLC2 (serine palmitoyltransferase long chain base subunit 2)
- HMGCS1 (3-hydroxy-3-methylglutaryl-CoA synthase 1)
- SYNCRIP (synaptotagmin binding cytoplasmic RNA interacting protein)
- NFIB (nuclear factor I B)
- PARP2 (poly(ADP-ribose) polymerase 2)
- MET (MET proto-oncogene, receptor tyrosine kinase)
- TNC (tenascin C)
- XBP1 (X-box binding protein 1)
- AURKA (aurora kinase A)
- ASCC3 (activating signal cointegrator 1 complex subunit 3)
- AMD1 (adenosylmethionine decarboxylase 1)
- PAX8 (paired box 8)
- TRAPPC3 (trafficking protein particle complex subunit 3)
- CD24 (CD24 molecule)
- KRT10 (keratin 10)
- POP4 (POP4 ribonuclease P/MRP subunit)
- RCHY1 (ring finger and CHY zinc finger domain containing 1)
- SLC7A1 (solute carrier family 7 member 1)
- MBNL1 (muscleblind like splicing regulator 1)
- HOXA5 (homeobox A5)
- RASA1 (RAS p21 protein activator 1)

Gene list: LJP006 HA1E 24H-alvocidib-0.12
